Gene list: MGS1258 Murine gastroc age24mo v age10wk GSE52550
Species: Mus musculus
Database: Enrichr library SysMyo Muscle Gene Sets
Study: GSE52550
Set type: genes differentially expressed in disease samples or models against controls
Resource: http://sys-myo.rhcloud.com/

Down-regulated or lower (137):
Tnmd, Vrk2, Phf21a, Ptp4a1, Pdgfa, 1110002E22Rik, Adgrl2, C1qtnf9, Nfia, Kcng4, Lrp6, Mfap4, Frat2, Smtn, Desi2, Sfrp2, Rab7, Gbp7, Metrn, Cav3, Slc38a4, Amer1, Igfbp6, Ddx6, Mlf1,
Pcolce2, Pnkd, Lrrc20, Tceal8, Ctdsp2, Lgalsl, Scarb1, Lmo4, Kbtbd13, Pdgfb, Hp, Spry1, Smco4, Klf13, Kera, Pkdcc, Ecrg4, Comp, Chad, Rbms1, C2cd2, Sh3bp5, Glrx5, Zfp362, Zc3h7b,
Lmnb1, Stat5b, Sparc, Aqp4, Arl6ip5, Wif1, Nrep, Klhdc3, Barx2, Mpst, Mylk2, Auts2, Prkg1, Frzb, Hacd1, Cdo1, 2510009E07Rik, Stac3, Fmod, Cox8b, Mrln, Lrrc38, Serpinf1, Pitpnc1, Wnt5a,
Col1a1, Clec2d, Pi16, Ramp1, Dhrs7c, Apbb2, Pggt1b, Slc4a2, Igsf3, Hira, Adamts2, Dennd4b, Pdgfrb, Ccdc6, Aqp1, Acvr2b, Mrtfa, Cacnb3, Tbx21, Nr1d1, Plin3, Mmd, Plet1os, Lingo3, Prcc,
Dnmt3a, Bivm, Tm6sf1, Col1a2, Smtnl2, Scara3, Chtf8, Ak3, Pon1, Nnmt, Aebp1, Clec3b, Rab5c, Ube2g1, Hoxd9, Lsm14b, Pip5k1a, Kdelr1, H3c15, Tfrc, Myf5, H2az1, Pcbp2, Ptgis, Gm11451,
Mettl21e, Nup210, Pank3, Itgbl1, Col11a1, Slc40a1, Gsn, Homer1, Kdm6b, Tceanc, Macir, Sox6
